Set: GSE103068 0 V 7 VOLASERTIB HUMAN
Species: Homo sapiens
Database: Enrichr library RummaGEO DrugPerturbations 2025
Study: GSE103068
Set type: genes differentially expressed after treatment with a drug or compound
Resource: https://rummageo.com/

Up-regulated or higher (1275):
AACS, AAMDC, AASDH, ABAT, ABCA3, ABCA7, ABCB8, ABCD3, ABCG4, ABHD11, ABHD3, ABHD4, ABLIM2, ABTB1, ACAA1, ACACB, ACAD11, ACAD8, ACADS, ACADSB, ACAP3, ACER2, ACER3, ACO1, ACSF2,
ACSL3, ACSS2, ACTG1, ACTN4, ACVR1, ACVR1C, ACVR2A, ACYP2, ADAMTSL5, ADAT1, ADCK5, ADCY4, ADD3, ADGRD1, ADI1, ADIPOR1, ADIPOR2, AFF4, AGBL3, AGFG2, AHCYL2, AHNAK2, AKR7A2, ALAD, ALDH3A1,
ALDH3A2, ALDH6A1, ALDH9A1, AMDHD1, AMFR, AMIGO3, AMOT, ANAPC16, ANKH, ANKRD13A, ANKRD13D, ANKRD24, ANKRD49, ANKRD50, ANXA5, AP1B1, AP1G2, AP3B2, AP3M2, APBB3, APLF, APLP2, APMAP, APOD, APOLD1,
AQP3, ARG2, ARHGAP12, ARHGAP33, ARHGEF11, ARID3B, ARIH1, ARL13B, ARL15, ARL3, ARL6IP1, ARRDC1, ARRDC3, ARRDC4, ARSA, ARSD, ASAH1, ASAP1, ASB16, ASF1B, ASL, ASMTL, ATAD2, ATF3, ATG2A,
ATG2B, ATG4B, ATOSA, ATP10D, ATP11B, ATP1B1, ATP2B1, ATP6V1B2, ATP8A1, AZIN2, BAHCC1, BAIAP2, BAIAP3, BAMBI, BBC3, BBS10, BBS7, BCAP29, BCL2L11, BCL2L12, BCORL1, BICDL1, BLOC1S2, BLVRB, BMP2K,
BMPR2, BNIP3L, BPHL, BRCA2, BRD2, BRD8, BSG, BSN, BTG1, BTG2, C10orf143, C12orf76, C17orf114, C18orf32, C1orf198, C1orf226, C1orf74, C21orf91, C2orf92, C5AR1, C6orf120, C6orf89, CA13, CACFD1, CADM4,
CADPS, CADPS2, CALM1, CALML6, CAMLG, CAPN5, CAPRIN2, CARD8, CARHSP1, CASP9, CASTOR2, CATSPERG, CBFA2T2, CBX5, CCDC39, CCDC69, CCDC82, CCDC92, CCNG1, CCNG2, CCS, CCSER2, CD46, CD59, CDC42EP2,
CDC42EP4, CDCA2, CDH24, CDK19, CDKL3, CDKL5, CDKN2B, CDKN2C, CDKN2D, CDPF1, CDR2L, CELF1, CELSR2, CELSR3, CEMIP2, CEP131, CEP19, CEP192, CEP55, CEP63, CEP78, CEP85L, CERT1, CFAP43, CFAP44,
CFAP70, CGGBP1, CHCHD7, CHMP7, CHRFAM7A, CIC, CIRBP, CKAP2, CKB, CLCC1, CLCN3, CLCN5, CLDN9, CLEC16A, CLIP2, CLIP3, CLSPN, CLTRN, CMTM6, CNNM4, COG4, COL6A1, COLEC11, COLQ, COMMD3,
CORO1C, CORO6, COX6A1, CPEB4, CPLANE1, CPNE1, CREB3L4, CREBRF, CRISPLD2, CRLF3, CRY1, CRYBG3, CRYGS, CSRNP1, CSRNP2, CTNNA1, CTNNAL1, CTNNB1, CTR9, CTSB, CTSK, CTSV, CUBN, CUL9, CYB561A3,
CYB5D2, CYB5R1, CYP27A1, CYP27B1, CYRIA, CYTH1, CYTH2, D2HGDH, DAAM1, DAB2, DACT3, DAG1, DALRD3, DCAKD, DCBLD1, DCBLD2, DCP2, DCT, DCXR, DDIT4, DELE1, DGAT1, DGCR6L, DGKE, DGKQ,
DHDDS, DHRS12, DHRS2, DISP3, DKK2, DLC1, DLG5, DLGAP4, DMPK, DMTF1, DMWD, DMXL1, DNAJB13, DNAJB2, DNAJB4, DNAJC1, DNAJC6, DNASE1, DNASE1L1, DNER, DNM2, DNM3, DNMBP, DNMT1, DNMT3B,
DOCK4, DOK4, DOK7, DOP1A, DOP1B, DPF3, DPP3, DPYSL3, DUSP18, DUSP6, DYNLL2, DYNLT1, DYNLT3, DYRK3, DZIP3, E2F7, ECE1, EEF2, EFHD1, EFNA4, EFR3B, EGFL7, EGR1, EGR2, EHD4,
EIF1, EIF4EBP2, EIF5A2, ELL2, EMC10, EMC9, EML6, ENC1, ENDOD1, ENO2, ENTPD4, EPAS1, EPB41L5, EPG5, EPHB3, EPHB4, EPHX1, EPS8, ERCC6, ERMAP, ERRFI1, ERV3-1, ESAM, ETFB, ETFDH,
ETHE1, ETS1, ETV5, EVI5L, EXOC3L1, EXT1, F11R, FAHD2B, FAM111B, FAM120AOS, FAM13B, FAM149B1, FAM161B, FAM177A1, FAM193B, FAM219A, FAM222A, FAM234A, FAM241A, FAM53C, FAM89B, FAM91A1, FANCE, FARP2, FBF1,
FBH1, FBXO24, FBXO31, FBXO33, FBXO48, FBXW7, FCHSD1, FGD6, FGFR1, FGFR1OP2, FGFR3, FHIP1B, FIGNL1, FILIP1L, FLACC1, FLNA, FN3KRP, FOS, FOSB, FOXO1, FOXO3, FOXP4, FPGT-TNNI3K, FRMD6, FRRS1,
FRYL, FTH1, FTL, FYN, FZD1, FZD5, FZD7, FZD9, GABARAPL2, GAD1, GADD45B, GALNS, GALNT10, GAREM1, GARRE1, GBA2, GCLC, GDI1, GDPD5, GGCX, GGH, GGNBP2, GLCCI1, GLCE, GLG1,
GLS2, GNAI2, GNG2, GNS, GOLGA6A, GOLGA6B, GOLGA6L9, GOLGA8H, GOLGA8M, GOLGB1, GPAA1, GPHRA, GPS2, GPX4, GRHL1, GRIA3, GRN, GSK3B, GSTA4, GTF3C1, GVQW3, GXYLT1, H1-0, H1-10, H1-2,
H2AC11, H2AC4, H2AC6, H2AJ, H2AX, H2BC11, H2BC21, H2BC4, H2BC5, H3-3B, H3C7, H4C15, H6PD, HABP4, HACD2, HAUS3, HAUS4, HBEGF, HBP1, HDAC11, HDAC5, HDAC6, HEATR5A, HECTD4, HELZ2,
HERC1, HERC2, HEXD, HEXIM1, HEY2, HEYL, HHAT, HIBADH, HIF1AN, HLA-A, HLA-E, HMCES, HMGB2, HMGCL, HMGCR, HMGN2, HOMER2, HOXA10, HOXA9, HPCAL4, HPS5, HPX, HS1BP3, HSD11B1L, HSPA12A,
HYCC1, IBA57, ID1, ID3, IDI1, IDS, IDUA, IER2, IER5, IFFO2, IFI6, IFRD1, IFT80, IGF2R, IGIP, IL10RA, IL10RB, IL11RA, IL18, ILRUN, IMPA1, IMPDH2, INAFM1, ING1, ING4,
INKA2, INPP5F, INPP5J, INPP5K, IQCN, IQGAP1, IRF3, IRF6, IRF7, IRF9, IRGC, ISOC1, ISY1-RAB43, ISYNA1, ITGAM, ITGAV, ITGB1, ITIH4, ITPR2, ITSN1, IZUMO4, JAG2, JAK1, JMJD7-PLA2G4B, JPH1,
JRKL, JUN, JUP, KANK2, KANSL3, KATNIP, KCNC3, KCNE2, KCNH7, KCTD21, KDM4B, KHDRBS3, KIAA0319, KIAA0319L, KIAA0513, KIAA1958, KIDINS220, KIF13B, KIF1B, KIF3A, KLF2, KLF6, KLHL2, KLHL24, KLHL25,
KLHL28, KLHL3, KLHL7, KNL1, KRABD2, KRCC1, LACTB, LAMA5, LASP1, LCA5L, LEAP2, LENG1, LENG8, LEPROT, LFNG, LGALS1, LIPT2, LLGL2, LMBR1, LMBR1L, LMNA, LMO4, LNPK, LNX2, LOC107987479,
LONP1, LPCAT3, LPIN1, LPIN2, LRCH3, LRCH4, LRIG1, LRRC28, LRRC37A3, LRRC4B, LRRC73, LRRFIP2, LRWD1, LTA4H, LUZP1, LYPD3, LYRM9, LYSMD4, LZTS1, LZTS3, MADD, MALT1, MAN1A1, MAN2A1, MAN2B2,
MANBA, MAP1LC3B, MAP2K1, MAP3K14, MAP3K3, MAP3K8, MAPK8, MAPK8IP3, MAPKBP1, MAPRE2, MARCHF2, MARCKSL1, MASP2, MAST2, MAST4, MATCAP2, MCL1, MCOLN1, MED13, MED15, MEGF9, MEIG1, MEIS1, MERTK, METAP1,
METAP2, METTL25B, MEX3B, MFGE8, MFSD11, MGAT4A, MIB2, MICAL3, MICALL2, MIEN1, MIMS2, MINPP1, MIPEP, MKNK2, MKRN2, MLLT3, MMAB, MMP24, MNMIP1, MOB3B, MON2, MORC2, MOSPD1, MOSPD2, MPC1,
MPHOSPH9, MRNIP, MSS51, MSX2, MT2A, MTFMT, MTHFR, MTMR10, MTMR3, MUC20, MVP, MXD1, MXD3, MXD4, MYBL1, MYH7B, MYL6, MYO1D, MYO5A, MYO9B, MYORG, NAB2, NABP1, NAGK, NATD1,
NBPF1, NBPF11, NBPF12, NBPF14, NBPF19, NBPF20, NCAM2, NCAPG, NCEH1, NCKAP5L, NCOA1, NCOA3, NDST2, NEK1, NEK9, NFAT5, NFKB2, NFKBIZ, NGFR, NHERF1, NIT1, NKIRAS2, NKX3-1, NLGN2, NLRP4,
NMNAT1, NMT2, NOA1, NOS1AP, NOSIP, NPC1, NPHP3, NPIPA2, NPL, NPTXR, NR1H3, NRBP1, NRGN, NRIP3, NUMA1, NXF1, NXN, OAT, OAZ1, OAZ2, OCEL1, OGA, OGDH, OGFRL1, OGT,
OR6B1, OS9, OSBPL11, OSBPL7, OSBPL8, OSTM1, OTUD1, OTUD7B, PABPC1, PABPC1L, PAIP2B, PAQR3, PAQR8, PBX4, PBXIP1, PCBP3, PCDHB12, PCSK5, PCTP, PCYOX1, PCYOX1L, PDE1B, PDE6D, PDLIM5, PDLIM7,
PDPK1, PEAK1, PEDS1-UBE2V1, PELI1, PEPD, PEX39, PEX6, PFKFB1, PFN4, PGAP1, PGBD1, PGM2L1, PGM3, PHETA1, PHF1, PHF20L1, PHLDA1, PHLPP2, PHYH, PI4K2A, PIF1, PIK3C2A, PIKFYVE, PIP4P2, PITPNM1,
PITRM1, PKD1, PKN2, PLA2G15, PLAG1, PLAGL1, PLCD3, PLD2, PLD3, PLEKHM1, PLEKHO2, PLGLB1, PLGLB2, PLGRKT, PLXNA3, PMM1, PNKP, PNPLA2, PNPLA8, PODXL, POLG2, POLGARF, POLN, POLR2A, POLR3GL,
PPARD, PPFIA1, PPM1B, PPM1J, PPM1K, PPM1L, PPM1M, PPP1R13B, PPP1R14C, PPP1R36, PPP2R3B, PPP2R5B, PPP4R4, PRB3, PRCP, PRICKLE4, PRKAG1, PRKCA, PRKD2, PRMT2, PSEN1, PSIP1, PTGES2, PTGS1, PTPN1,
PTPRA, PTTG1, PYGB, PYGO2, QSOX1, RAB11FIP1, RAB12, RAB2B, RAB33B, RAB3IP, RAB4B, RAB5B, RAB8B, RABGAP1, RAD54B, RALGAPA1, RALGPS1, RALGPS2, RANBP9, RAP2A, RAP2B, RAPGEF2, RAPH1, RBBP6, RBM5,
RCBTB2, RECK, RECQL, REEP6, REL, RELL1, RETREG3, RETSAT, RFPL4A, RFX3, RGS11, RGS2, RHBDD2, RHOB, RIC1, RIDA, RIMS3, RIPK1, RNASEH2C, RND1, RNF103, RNF135, RNF141, RNF19A, RNF19B,
RNF224, ROBO1, RPL12, RPL17-C18orf32, RPS20, RPS6KA2, RRAGA, RRAS, RRM2, RSAD2, RSPH3, RSPO4, RSRP1, RTL5, RTN3, RWDD2B, RYBP, S100A13, SAFB2, SAMD8, SAP130, SAP25, SARAF, SATB1, SBK1,
SCAI, SCAMP2, SCML1, SCPEP1, SCYL2, SDCBP, SDHA, SEC31B, SECISBP2L, SELENOM, SEMA4B, SEMA4F, SEMA6C, SENP2, SERINC1, SERINC5, SERPINB9, SERPINI1, SERTAD1, SESN1, SESN2, SESN3, SFTPA2, SFXN5, SGCB,
SGK1, SGSM3, SGTB, SH3BP5, SH3GL2, SH3GLB2, SH3PXD2B, SHBG, SIAE, SIK2, SIPA1L2, SIRAL1, SIRT1, SIRT2, SIRT4, SKA1, SKI, SKIC2, SKP1, SLC12A1, SLC12A2, SLC12A4, SLC13A4, SLC25A25, SLC25A42,
SLC26A6, SLC2A11, SLC2A13, SLC30A3, SLC34A3, SLC35A5, SLC38A1, SLC44A2, SLC45A1, SLC4A8, SLC66A3, SLC6A12, SLC6A4, SLC6A8, SLC9A1, SLFN5, SLX4, SMARCD3, SMC6, SMG6, SMIM10L2B, SMIM14, SMIM29, SMPD1, SNAPC2,
SND1, SNPH, SNX1, SNX15, SNX19, SNX29, SNX5, SOCS4, SORBS1, SOX13, SP4, SP8, SPAG9, SPATA1, SPATA2L, SPATA31F1, SPATA7, SPG7, SPIDR, SPSB2, SPSB3, SPTAN1, SRD5A1, SRGAP2, SRGAP2B,
SRR, SRRM2, SRSF5, SRSF6, SSBP3, STARD4, STARD9, STAT2, STAT3, STAU2, STIM2, STK17A, STK17B, STK24, STK38, STK38L, STK40, STOX1, STRADA, STRADB, STRIP2, STRN, STX1A, STX5, STX7,
STXBP1, SUFU, SUGP1, SUN1, SUOX, SWI5, SYNE1, SYNJ1, SYNM, SYTL2, SZT2, TACC1, TAF12, TAF15, TAF7, TANC1, TAOK2, TARS3, TAX1BP3, TBC1D10A, TBC1D16, TBC1D20, TBC1D3L, TBC1D7, TBC1D8,
TBCK, TBX19, TBX3, TCAF1, TCAF2, TCAIM, TDRKH, TECPR2, TECR, TENM4, TENT4B, TENT5C, TEP1, TESK2, TG, TGM2, THAP6, THAP8, THUMPD1, TIGD3, TINF2, TIPARP, TK1, TKFC, TLN2,
TLR5, TM2D3, TM7SF2, TMBIM6, TMEM120A, TMEM132B, TMEM169, TMEM175, TMEM178A, TMEM184B, TMEM187, TMEM256, TMEM41B, TMEM47, TMEM50B, TMEM72, TMEM86A, TMEM91, TMOD2, TMSB10, TMTC2, TMTC3, TNF, TNFAIP8, TNFRSF12A,
TNFRSF19, TNRC6C, TNXB, TOM1, TOM1L2, TP53INP1, TP53INP2, TPPP, TPT1, TRADD, TRAF4, TRAFD1, TRAK2, TRAM2, TRAPPC14, TRIM23, TRIM3, TRIM33, TRIM36, TRIM38, TRIM4, TRIM52, TRIM62, TRIM66, TRIM74,
TRPC1, TRPT1, TSC22D2, TSC22D3, TSGA10, TSPAN13, TSPAN9, TSPYL2, TSTD1, TTBK2, TTC12, TTC14, TTC21B, TTLL1, TTPAL, TUBB2A, TUBB3, TUBB4B, TUBE1, TUBG2, TUBGCP6, TUFT1, TULP3, TVP23C-CDRT4, TWSG1,
TXNDC16, TXNIP, TYW1B, UBALD2, UBE2H, UBE2S, UBL4A, UBL7, UBR3, UBR4, UBTD2, UBXN7, ULBP1, ULBP2, ULK1, UNC119, UNC5B, USB1, USO1, USP11, USP28, USP38, USP53, USP9X, VAMP1,
VAMP2, VCL, VDAC2, VIPR1, VMAC, VMO1, VPS13B, VPS16, VPS39, VPS8, VSIG2, VWA5A, WASF3, WASHC4, WBP1, WDR19, WDR26, WDR27, WDR31, WDR44, WDR47, WDR91, WIPI1, WNK1, WWC3,
XKRX, XPC, XPR1, YPEL1, YPEL3, YPEL5, ZBED6, ZBTB22, ZC3H10, ZC3H6, ZCCHC24, ZER1, ZFHX3, ZFP36, ZFYVE1, ZFYVE16, ZFYVE27, ZKSCAN2, ZMAT1, ZMAT3, ZMIZ2, ZNF10, ZNF117, ZNF18, ZNF211,
ZNF222, ZNF280C, ZNF300, ZNF311, ZNF322, ZNF333, ZNF404, ZNF425, ZNF445, ZNF511-PRAP1, ZNF517, ZNF596, ZNF654, ZNF687, ZNF697, ZNF699, ZNF703, ZNF837, ZNF843, ZNF862, ZSCAN30, ZSWIM5, ZSWIM6, ZSWIM8, ZYG11B

Down-regulated or lower (1094):
NBPF8, MYBBP1A, GPSM3, ATG13, IL27RA, FUNDC1, FGR, SPRYD4, POLR1B, SHLD2, TOMM5, MS4A14, IL16, MGST2, MRPL15, PDE4B, KIAA0930, CD72, PNPT1, TLCD3A, TOR1A, TIMM50, BCAT1, STT3A, USP36,
TSPAN32, PAK1IP1, MACROH2A2, DCTD, TFRC, CHD3, MTHFD1L, RCC1, FES, SALL4, PITPNM2, ADSS2, MGST1, MGLL, PPARGC1B, SRP72, TMEM102, CXCR4, PRDM10, CYB561, WNT10B, PIWIL4, NIFK, PLIN4, DMAP1,
PFAS, RPIA, ZNF385A, METTL21A, SLC25A19, KPNA3, PSMA3, GASK1B, SIGLEC6, ASPNAT, IKZF1, SLC35B1, ST3GAL3, TLE5, FAM32A, APH1A, MTSS2, TOMM20, IFRD2, DNAJC11, BFAR, SNRPD2, EIF3M, RNF125, UNC93B1,
RHEX, WIPF1, OTUD4, SMN2, ZNF202, SH3PXD2A, TET3, MRPS7, DAZAP2, PRMT5, TRIP13, NFATC2, RASSF2, PRLR, COA6, CLMB, NOP2, CCT3, NCS1, HERPUD1, MANEAL, MARCHF9, OTULINL, GAR1, POLR1D,
FASTKD2, DLAT, IRAK1, FNDC3B, FARSB, CGREF1, SIGLEC12, DCUN1D5, NTSR1, SRPRB, ZNF169, MRAS, IPO11, TNFRSF14, POLR3H, LTAP1, RRP1B, HDAC2, SMG7, CIITA, SEPHS1, HDDC3, SERF1A, PHACTR3, ALDH18A1,
NCF2, TNS1, PRR33, SERPINI2, BATF, VTA1, ARHGAP10, GEMIN4, WDR4, TRMT5, MRPL17, NSMAF, ZBTB33, WDR3, UCHL5, RNASE6, NRG4, THAP4, UTP11, GCSH, POLR1H, ABCE1, TARDBP, GPT2, SLC43A1,
NMUR1, MSN, GMPS, POLE2, MRPS2, NAA20, SET, EPS8L2, SIRPB1, UBE2Z, YBX3, BEX2, HPDL, NRROS, SLC17A9, RRP9, TGIF2, DDN, CD163L1, PPM1G, PRR19, PAICS, RGS16, BYSL, UBE2E1,
NAT10, PDCD11, SLC38A5, LGR4, HACD3, EPHA1, NLRC4, INTS14, MAPK12, PSMG1, BAG1, JMJD4, XPO5, DEPTOR, TRIAP1, FCHSD2, ITGAL, CMTM3, CCR5, CCDC106, PTRH2, ADCY8, GALNT6, NAA25, CFAP97,
MS4A4E, COA4, SRC, LTV1, PODXL2, DGKZ, CUL1, GNAQ, IPO4, TMED3, AGMAT, XPOT, EMB, KLF11, XYLB, ENG, EDEM3, VPS52, APOL4, CYTIP, GLT1D1, WDFY1, RNF7, MED22, PDLIM2,
PTPRA, CHST4, POGK, EIF4B, P2RX5, LZTS2, TESMIN, NUDT5, COMMD9, AP1S3, EMILIN2, NR1D1, C9orf78, ENPP2, KCNA3, CDC123, MARVELD1, COG7, PATZ1, NIP7, ANKLE1, PNO1, GRWD1, FKBP4, PTGER4,
GRB2, ANKRD18B, LPXN, KRABD3, NOLC1, LPCAT1, C2CD2, COLGALT2, ANKRD55, SURF6, RSL24D1, ZMYND8, RPF2, SAMD10, BLTP3A, AIRIM, SPCS3, TBL1XR1, TASL, TNPO2, MSANTD3, CLEC1B, PALS2, LRIG3, FAM216A,
FOXP2, URI1, PPIL1, SPECC1, ACSL5, SEMA6B, ZMYND11, ZNF692, MRPS15, SLAMF8, TMED10, RSKR, TMEM109, VDAC1, SERPINH1, PLD6, MLKL, BCL2, GOLGA8Q, ASIC1, GNL3, TYW3, POLR1G, MCM7, CD244,
CYBC1, IRX3, MYBPH, NOP14, ZNF114, CCR2, SCARB1, CXCR2, CUL4A, TCF23, SERBP1, IL1RN, MMACHC, PUM3, EIF5AL1, SORBS3, ZNF618, RIN1, SLC43A3, RASGRP2, LDHA, PHF14, TRPV2, NAV3, MMP14,
UTP20, CCND2, SAMHD1, HPS4, ERGIC2, NCF4, MCMBP, CCT6A, ZNF573, C1orf162, THBS4, PPIF, METTL16, MRPS34, ST3GAL4, TCOF1, OFD1, MYH6, ZNF485, MCM6, INHBA, PLXND1, NDST1, RUVBL1, MPEG1,
TUBA8, CLEC12A, TIGD5, SSBP1, ALYREF, SLC29A1, SLC10A7, CLTCL1, CCR1, HCK, C1QBP, LILRA2, REXO4, TCF7L1, STOX2, MCEMP1, PRKACB, TFR2, SYK, DAXX, BCL11A, LIMD2, MEX3A, DBNDD1, ZBTB12,
DLX1, ZDHHC9, MS4A6A, RET, LARS1, VAV1, FGL2, NGDN, SELPLG, KCNAB2, ARTN, DEF6, HNRNPA1, CAMK2B, RRS1, MACROH2A1, HLA-DMB, ARHGEF10, NUP62, CDV3, TIMM21, BOD1, EIF5B, MYO7A, DLGAP3,
PWP1, GSPT1, COIL, STOML2, SLC5A6, NUP153, MRPL12, DBN1, SCAMP1, ZBTB2, FCHO1, GATA2, FOSL1, RNASE2, DGLUCY, WDR36, APBA1, NIPAL2, SMYD5, SLA2, ST6GAL1, CLCN4, SUSD1, LRRC41, ZBTB47,
ILF3, CUTC, DNPEP, LYAR, MTDH, ENTREP3, REEP3, SLC46A1, NXT1, DTX4, SDF2L1, DNTTIP2, TOMM40L, THRA, HSPD1, CD93, MCM4, SPINT1, WDR49, MS4A7, AMPD3, ANP32B, IARS1, SYNJ2, ADNP,
SURF4, RAB3IL1, EML3, SLCO4A1, ALG3, UBE2M, AMER1, WDR74, SECTM1, DUSP3, ZNF556, QTRT2, NMD3, PARP14, HDDC2, GDNF, XAF1, FOXJ3, CXCR3, LRRC8D, CD36, CCT2, FUT4, TRIM22, UBXN8,
CCT5, CD180, UTP4, ZNF146, TMEM163, TIMM9, NLRP2, PYCR1, GPR35, NUFIP1, TNFSF13B, SLC35E1, MRTO4, DKC1, ANKRD27, DENND1B, TMT1B, CD84, FBXO41, NXF3, AHSA1, CYSLTR1, CHCHD4, SORD, PRDM13,
MPZL3, PSTPIP1, NCOA3, RFLNB, ADAT2, RAB31, SFXN4, GPATCH4, MICAL1, ANAPC1, INO80D, CABLES1, RNF138, BATF3, ACOT11, MSTO1, MOGAT3, HAPLN4, RXRA, MTMR2, HNRNPR, RIN3, SNRPE, MRPL20, SH3TC1,
TRERF1, GCNT1, KCNK6, IGF2BP1, ZC3H7B, SLC39A14, VENTX, CMPK1, DDX18, AK2, PIK3R5, DNAJA1, UGCG, MYC, PRORP, APEX1, TBC1D14, CCT4, MIIP, SRGN, PKD1L3, NACA, KANK1, RAD51D, PREB,
MRPL19, RPS6KA4, LLPH, SOX12, MRPL3, SPNS1, VARS1, MICAL2, PECAM1, HSPBAP1, PIGB, EIF3B, UBAP2L, NME1, TERT, RNF175, MAN2A2, ITPA, MATK, COQ3, MNDA, TIMCC, HSPA9, RFXANK, ALDH1B1,
TLR1, SUSD3, SLC10A2, AIMP1, MTFP1, BTK, PDE4A, LDLRAD4, EIF1AX, PDE4DIP, NLN, SH2D6, SINHCAF, MLLT6, BIVM, DIRAS1, URB2, UBIAD1, ETV6, HDGF, RAB7B, FUT7, RCSD1, AKAP1, DHRS9,
CAMKK1, TPM4, TRIM16, TRUB2, PMM2, DOK3, SPIN4, BUB1B, TMEM121B, MIURF, ETS2, ARHGAP9, EXOSC3, TTC27, SLC22A5, CACYBP, CIPC, RCN1, PSAT1, MIX23, KYNU, SRMS, PALD1, SLC35C1, PALB2,
LGALS9, MICALL1, LTBR, EI24, PA2G4, HVCN1, RASSF1, TRIM65, CLUH, P2RY2, LPAR5, HPD, ZNF165, ABCC4, GPR183, THBD, ENPP6, ATIC, TGFBRAP1, ZNF337, NAT14, LARP1, GTF2I, IGSF10, IL31RA,
PON2, TFAP4, WT1, SLC7A5, NAA50, GGT5, FTSJ3, SHISA7, SSRP1, JADE1, KIF17, TIMM23, VMA21, BBX, MEIOB, PKIB, MYADM, PNKD, ADORA2B, SEC62, PTPN7, MTMR1, TIFAB, PM20D2, LRP8,
SLC7A1, SNU13, GFM1, NFE2, TUBA4A, NUP205, NUCB2, LSM11, MAPKAPK3, GTF3C6, HSPE1, HRH2, POLE3, PDP2, NARS1, SMARCC1, MTA2, CUEDC1, C8orf33, NEXN, ATL3, HSH2D, RRP12, ERICH4, TMX2,
NLRC3, SRRD, DNAJC17, SORL1, SERPINB8, ELOVL6, IL12A, MRPS35, IRF5, VAMP8, RAB27A, QTGAL, TTC7A, DDX39A, RUNX3, DNMT3A, PXK, SEPSECS, GSAP, PHF10, PSMB5, IMP4, B4GALT5, UNC13D, NOD2,
ZC3HC1, CA7, XBP1, TWNK, F2RL3, RRP7A, CLPP, TANGO6, ELAC2, TACR1, SLC39A3, CD70, RRP15, HSD3B7, TRIP6, YARS2, METAP1D, NR2F6, PTGFRN, SYNGR3, EMG1, EEF1AKMT4, CDK4, ZNF37A, ZBTB46,
TUBGCP4, ACOD1, JAML, DNAJC5, IRF8, PSTPIP2, ANKRD44, IPCEF1, COL24A1, MYDGF, SV2B, SYNGAP1, GPN1, TLR2, NUS1, KCTD15, ANKRD28, DFFA, ZNF121, NOL10, FBXO6, DNAJC2, CDK6, TNFSF13, SIGLEC5,
ZNF689, GPR85, NOL6, SCMH1, RAB29, ARHGEF39, MRM2, MBNL1, SLC12A7, ZNF395, WWC1, NCR3LG1, PIGBOS1, PLPPR3, XPO4, SPON2, POLR1A, SNTB1, TSR1, TMC6, GART, SERPINB2, NLE1, TMEM97, PSMD7,
WDR12, SLC25A43, FAM53B, QRSL1, ANP32E, AGTRAP, MAGOHB, CPT1A, NOP16, JTB, HTR7, SSR1, GTPBP4, IL15RA, RAN, PITPNC1, SUPV3L1, CBFA2T3, EARS2, JADE2, XRCC5, TXNDC5, PRDM1, GYPC, FRY,
FBXO4, HEATR1, TMEM43, MFNG, CTPS2, RCAN1, TACO1, SMIM11, SLC28A3, PLAC8, IL7R, ENTR1, SLC15A4, REPIN1, PPRC1, MS4A3, VRK1, SSU72, TRPM2, SCIMP, EEF1AKMT3, GPR160, EXOC3, AHRR, PALM2AKAP2,
MS4A4A, KIT, ASGR2, ARHGEF6, TOR3A, ZNF438, PTPN22, WDR43, METTL8, DCTPP1, SLC15A3, PGAM5, FTSJ1, DTX2, TMEM233, ANKRD13B, BCCIP, TMSB4Y, TOE1, MILR1, AUP1, DDX56, PTPN3, MRPS16, IGFBP4,
CSPG4, UBTF, MPPED1, ARMC6, TMEM229B, AHNAK, UPF2, DNAJC7, TCF7L2, DHODH, TRIM14, PPP1R8, RAB34, AEN, COLGALT1, GIMAP6, LGALS12, GTF2H1, CLPX, PLCB2, VIT, MAPKAPK5, UTP15, NOB1, GPR132,
SLC2A5, TTLL12, ZHX2, SLC1A3, HSPA4, HAL, COA7, RXFP1, LETM1, MYB, CCPG1, PRR5, ITGB7, XYLT1, RASA4, CNBP, TXNDC15, KCNK10, JPT2, NANOS3, BOLA2-SMG1P6, DHX37, MTX3, HOMER3, KLF1,
KBTBD7, RBBP4, KCNN4, PDZD7, B3GALT6, MRPL33, AKT3, GAPT, ALG5, SLC19A1, APBB1IP, HSPH1, L3MBTL3, SAMD13, AMPD2, MUC1, TRMU, LRRC59, SLC35B4, DPAGT1, PLXNB1, ATP8B4, KCNE5, ZNF32, PDIA6,
SLC35H1, ADCY7, ANAPC13, SNRNP40, RNASEH2B, SLC22A16, GRAMD4, STEAP3, RBMXL1, CACNA2D3, DNAAF5, TMEM167A, TBKBP1, RNF44, TCP1, POLR3G, P2RY6, MTURN, TFEC, GNA13, RREB1, BRIX1, DARS1, LRRC34, PRMT3,
TFB2M, ZNF584, THTPA, DBNDD2, B4GALT2, CCDC86, IL2RA, ZPR1, CSF1R, CLCF1, FAIM, ZC3H12D, SFMBT2, RIPOR1, PES1, MTHFD1, APOBR, EIF4E, IGF2BP2, NOL11, UFC1, CACNA1D, SHE, RGS18, GINS1,
FAM107B, FAM204A, PSMA6, ZNF512B, ITGA4, ZNF285, DENND10, UBL4A, SULT1B1, LYST, IRF2BP2, ALDH1L2, ABCF2, BTF3L4, ALKBH2, UTP14A, SF3A3, ITPR3, PTGES3, MCAT, ACSM3, KCNK17, ZBTB16, GNA15, NAIP,
SLC7A11, NME4, IL6R, PPAN-P2RY11, LZIC, MPZL1, EXOSC7, MTPAP, HNRNPF, GLIPR1, POLR3D, S1PR3, MPV17L, TOMM40, SNX20, LILRB4, KAT2A, RAP1GAP, CCR6, SPTLC2, RHOU, LPAR4, UMPS, ZNF532, EXOSC5,
NOP58, C2orf72, PARL, CLASP1, RPL7L1, SMTNL2, TGM5, ZNF783, PLOD3, RSL1D1, CISD3, ACP3, DNAJA3, RGS14, NUDT3, SLC39A6, SCO1, PYCR3, HSPA6, UBQLN4, DHX33, EIF4EBP1, COL8A2, ZFP36L2, TMC8,
TMSB4X, PTAFR, L3MBTL2, B3GNT7, SENP6, P2RY8, CDC42EP1, NAA15, DOK2, ADGRG5, PHF19, ANKRD35, PUS1, DPH2, FARSA, CARD6, DCPS, IPO8, NR2C2AP
